# BRD-K15025317_-666_A375_6.0_h_10.0_um

Organism: Homo sapiens
Source: Harmonizome dataset LINCS L1000 CMAP Signatures of Differentially Expressed Genes for Small Molecules
Set type: small molecule perturbation
Association: gene-small molecule associations by differential expression of gene following small molecule perturbation
Measurement: gene expression by L1000 assay

Increased expression (66):
ASS1, AQP1, PTGS1, FRZB, SULF1, ALB, CADM1, KRT19, RGS16, SH3BGRL, HSD17B6, CHAC1, IRAG2, ISYNA1, TSPAN7, IGHM, MPZL2, CDC50B, AZGP1, RGCC, DKK3, RAI14, VEGFA, AMIGO2, CD9,
EFHD1, VTCN1, ALDH5A1, DCN, SERPINF1, GLUL, THBS2, RAPGEF5, GAGE3, FILIP1L, MYBL1, ANXA4, SERPINA1, CD52, CPE, GREM1, 1060P11.3, FOLR1, LMO3, SEMA3C, GATA3, KRT15, DOK5, SUSD4, TFPI2,
CAST, ERBB4, ADGRF5, ADIRF, MICAL2, ACKR3, SCGB1D2, TRDV3, PDLIM3, ZSCAN18, PIK3CA, BEX4, EPAS1, LDB3, SLCO3A1, DLK1

Decreased expression (64):
CLTC GSTP1 PRKAR1A EDNRB JADE1 CENPF EDEM1 MAPK6 ATP1B1 HMG20B LAMB1 ECI2 TNFRSF10B TNC TLE3 AFF1 TBC1D4 JPT1 KAT6A CD59 CHSY1 SERPINB3 UBE2E1 TOP2B AIM2
PTCH1 DAG1 SERPINB4 PHB1 SRPX CDH2 ACTB GPX1 ALDH1A3 DUSP4 ANXA3 HLA-DRB1 ITGA6 TGM2 KRT10 ZCCHC24 GOLM1 TGFBR2 TCN1 UBE2S PLP1 SFRP1 KIF14 UGCG PI3
SACS SEC61A1 CDKN1C SPTBN1 TCF12 MED1 IL6ST TGFBI FABP5 LASP1 LAMC1 PRDX2 SERPINE2 EPRS1
